GSE43106 FatDiet129P2 OlaHsd Mm Chip Liver
Homo sapiens, Enrichr library Diabetes Perturbations GEO 2022

Study: GSE43106
Set type: genes differentially expressed in disease samples or models against controls
Resource: https://appyters.maayanlab.cloud/#/Gene_Expression_T2D_Signatures

Up-regulated or higher (170):
ABCB11, ABLIM3, ABTB2, ACACB, ACLY, ACMSD, ACSS2, ADAT2, ADGRL2, AIRE, ALDH1B1, ALDH1L1, ALDOC, ALPI, AOX1, APRT, AQP8, ARG2, ASAP2, ATF4, ATG16L2, ATP2A1, BST2, CAMK1D, CD9,
CDH1, CELSR1, CHKA, CHRNA4, CIB3, CKS2, CLCA1, CLDN15, CLPX, COQ8A, CPEB2, CRYL1, CSAD, CTH, CYP2R1, CYP39A1, CYP7A1, CYP8B1, DDC, DHRS9, DTX4, ELOVL1, ELOVL3, EPB41L1, EPHX1,
ETHE1, ETNPPL, FABP5, FDPS, GAS2, GAS7, GCAT, GDPD1, GIP, GOT1, GSTA4, GSTM1, GSTM2, GSTM3, GSTM4, GSTP1, GUCA2B, HACL1, HFE, HMGCS1, HTATIP2, HTRA4, ID3, IDH2, IFITM2,
IGFBP1, IHH, IKBKG, IL22RA1, IRF6, ITIH5, JUN, LANCL1, LAPTM4B, LHPP, LRTM1, LY96, LYPD8, MAPK15, ME1, MED4, MMD2, MR1, MREG, MS4A10, MT-ND6, MTMR11, MUC2, MYO18B, NAT8,
NDRG1, NIPAL1, NPAS2, NSDHL, OAT, OPRD1, ORM2, PDGFC, PDK4, PDZK1IP1, PGD, PHLDA2, PHOSPHO1, PIR, PLA1A, PMF1, PMVK, PNP, PNRC1, PQBP1, PRAP1, PRDX2, PRIM1, PTPN9, QDPR,
RBP2, RDH11, RECK, REEP4, RGMA, RHOD, RMDN2, RND2, ROPN1L, S100G, SCPEP1, SDSL, SLC13A2, SLC15A1, SLC30A10, SLC34A2, SLC35E3, SLC39A4, SLC44A1, SLC6A6, SLCO2A1, SMIM24, SOCS2, SYTL5, TFF2,
THEM5, THNSL2, TM4SF5, TM6SF2, TM7SF2, TMEM218, TNS1, TUBA8, TUBB2A, UBE2U, UGDH, UQCR11, UQCRB, URAD, VDR, VIL1, WDR72, WNT9A, YPEL2, ZC4H2
